Organism: Homo sapiens
Source: Enrichr library LINCS L1000 Chem Pert
Set type: genes differentially expressed after treatment with a drug or compound
Resource: https://clue.io/

Up-regulated or higher (87):
PRPF18 CCNF CNKSR1 PTK2B ING1 ADK PDLIM4 DST CD164 HDGFL3 AAGAB IL16 DUSP26 CSK CRYGA COQ8A DBT TBC1D1 SHTN1 EI24 NBR1 PSMG1 TDRD3 GTF2F1 BHLHE40
GJB3 PBX1 NCR3 GATA2 INF2 AP3B1 ITGA4 ABR DTNA COX7A2L CEP57 CACNA1I HSPB3 ATP6V0E1 PLIN3 MIR9-1HG PMEPA1 ARHGAP25 USP7 ATF2 KBTBD11 PPIA AOX1 POLD4 RPA2
MEIS3P1 MT1G CTTN ADH5 HEATR1 AKT3 CORO2B ITGB3BP BIN1 ALG8 P2RY2 P2RY14 CAPN10 AKAP13 PPFIBP2 IDH3A CCDC144A KAT8 HAVCR1 IGF1R CEP97 RBCK1 CDK5R1 ATP6V1A MAP2K2
ARID4B GNAT1 TIAM1 CRYGB MTMR7 XPNPEP2 ITGA7 GNG5 ADRA1A OGFRL1 PSMB10 KRT31

Down-regulated or lower (52):
ABLIM1 ADAMTS7 ADCK2 ALDH9A1 ALDOA ANKRA2 ANO1 ANO2 ARFIP1 ARHGAP28 ARRB2 ATP8B2 CCDC85C CCR1 CDC45 CHRNG CIB2 CLEC1B COL4A3 COL5A3 CYLD DHRS12 DLEC1 EGFR EID1
ERAP1 EZH2 FAM13A FXYD5 GFRA2 INPP1 ITCH KLHL21 LINC00588 MTNAP1 MYDGF NNT NOP14-AS1 OR2W1 QTGAL RRN3 SEC22B SENP6 TEX41 TRPM3 WASF3 ZNF839 ZNF862 ZNF91 ZSCAN12
ZSCAN16 ZYX

Gene set: CPC006 HCT116 6H-temsirolimus [ci779]-10.0
